Set: Isogenic Ips Rbm20 Created GSE113947 3
Species: Homo sapiens
Database: Enrichr library RNAseq Automatic GEO Signatures Human
Study: GSE113947
Set type: genes differentially expressed between conditions of a GEO RNA-seq study

Up-regulated or higher (250):
AC004381.6, AC023908.1, ACP3, ACTN3, ADAM28, ADAMTS14, ADAMTS2, ADAMTS3, ADCY1, AKAP19, AL135791.1, ALDH1A2, ALG10B, AMER3, AMH, AMZ1, ANXA2R, APOLD1, ARHGAP33, ARHGEF39, ARHGEF4, ARL9, ASIC4, ATP11A, ATP2B2,
ATP8B3, AURKB, BAHCC1, BCL2L2-PABPN1, BEAN1, BMP2, BMPER, C14orf132, C21orf58, CA14, CACNA2D4, CACNG3, CBFA2T3, CCDC74A, CCDC74B, CDC25C, CDCA3, CDCA7, CDKN2C, CECR2, CENPA, CENPF, CFC1, CHAF1A, CHEK2,
CHTF18, CIT, CLCNKA, CLEC2A, CMAHP, COL11A2, COL23A1, CYP27A1, CYP4F30P, DBF4B, DDX11, DERL3, DGAT2, EBF2, EBF3, EID3, ELAVL2, ENG, ENPP7P1, ERFE, ESPL1, F13A1, FAAH, FANCA, FAR2P2,
FBLN7, FLJ42102, FOXL2, FOXL2NB, FZD1, FZD4, GAS2L3, GDF2, GDPD3, GLI3, GLT6D1, GPRASP1, GPX5, GSE1, GTSE1, HCG27, HJURP, HOXB13, HPR, HSD17B7P2, HTRA1, IGDCC4, IGHVII-30-43, INCENP, IQGAP3,
KATNAL2, KCNT1, KCTD19, KDR, KHDRBS2, KIAA0319, KIAA1328, KIF18B, KIF24, KIF2C, KIFC1, KLHL20, KLRF2, KRT18P34, LCN9, LMO2, LRRC37A11P, LST1, MAGEA3, MAML3, MAN1C1, MBOAT1, MECOM, MKI67, MTSS1,
MXD3, NCAPD2, NCAPH, NEO1, NFATC2, NFYB, NKX3-2, NPAP1, NPY1R, NPY5R, NR3C2, NSUN7, OIT3, OLFM1, OR10J3, OR2T8, P2RY1, PARP12, PASK, PCDHGC4, PDE1A, PDE4C, PDZD2, PGA3, PGA4,
PGA5, PGM5P2, PIF1, PITX2, PLA2G4F, PLEKHG4B, PLIN4, PLXNC1, POLE, POTEI, PRAC2, PRELID2, PREX2, PRIMA1, PRMT8, PRTFDC1, PSRC1, PTGR3, PTPN18, QRFPR, RASEF, RASSF10, RCCD1, RIMBP2, RP11-123K3.4,
RP11-291L22.9, RP11-393M18.5, RP11-52B19.10, RP11-552E4.3, RP11-844P9.2, SACK1D, SALL3, SAPCD2, SATB2, SBF2, SDK1, SEMA3G, SEMA6A, SEMA6D, SGPP2, SH3PXD2A, SLC25A21, SLC28A3, SLC39A8, SLC4A8, SLC5A9, SLC6A19, SMAD9, SNCAIP, SORCS2,
SORCS3, SPATA8, SPEN, SPOCK3, SPON1, SRRM4, SSX5, SSXP10, ST8SIA5, ST8SIA6, STAC, SV2B, SYNE2, TACC3, TBC1D30, TBX1, TICRR, TIMELESS, TLR3, TLX1, TMEM107, TMEM132B, TMEM44, TMEM72, TNFRSF13B,
TNK2, TOP2A, TPCN2, TRAIP, TRANK1, TRPC3, TSHZ1, TSHZ2, TSPAN11, UBE2QL1, UNC80, UPB1, VEGFC, WDR62, WDR90, WNK1, WSCD1, XKR5, YPEL1, ZBTB16, ZIC1, ZIC3, ZIC4, ZIC5, ZNF704

Down-regulated or lower (250):
AARD, ABLIM3, AC011933.2, AC027612.6, AC107983.4, ACOT9, ACTBL2, ACTR3C, ADGRF5, ADH5, AF186192.5, ALKBH3, ALPK3, AMMECR1L, ANXA1, ANXA2, ANXA3, AOPEP, ARC, ARPC2, ARSJ, ATP6V1E1, ATP6V1G1, AVEN, BBS9,
BEX2, BEX5, BTF3, C12orf75, C1D, C1QBP, C5orf46, C5orf63, CAPS2, CAV1, CBR3, CCDC152, CCT2, CCT4, CD27, CD63, CD74, CHRNA1, CNOT11, COMT, CPS1, CREG1, CSRP3, CTDSPL, CYP2J2,
DBNDD1, DCAF12, DCLK2, DIRAS2, DKK1, DMD, DNAJC12, DRC11, DRC4, DYNLL2, ECHDC2, EDNRB, EHHADH, EIF4A1, ELOC, EPHA4, EPS8L1, ERICH5, ETS2, FABP3, FABP5, FABP5P7, FAM114A1, FAM120B, FAM234B,
FGF1, FIBIN, FJX1, FRG1, FYN, GLRX, GLT1D1, GRPEL1, GSTT2, GSTT2B, GTF3C6, GUSBP5, GYG1, HBEGF, HERPUD1, HHIP, HJV, HMGN1P3, HNRNPA1P66, HSBP1, HSP90AB1, HSPA8, HSPB2, HSPE1, HTATIP2,
HYDIN2, IAH1, IGSF10, IP6K3, ITGA9, ITGB1BP1, KCNJ8, KCNK13, KIAA0040, KIF5A, KRT10, LAMTOR5, LDAF1, LDOC1, LHFPL6, LLNLR-285B5.1, LMCD1, LRRC49, LRRC61, LSM1, LURAP1L, MCCC2, MCTS1, MESD, MICOS10,
MLLT11, MRPL33, MRPS21, MSL3B, MTHFD2, MYCN, MYL12A, MYL12B, MYL2, NAAA, NDUFA1, NDUFV2, NEK7, NME1, NOP16, NPC2, NPPA, NPY6RP, NRIP3, NT5DC3, NTM, OGFOD1, OLFML3, OSBPL10, OXCT2P1,
PALM3, PAPSS1, PARVA, PCDHA10, PCDHA7, PCDHGA10, PCDHGB4, PCDHGC3, PCGF5, PCOLCE2, PCP4L1, PDCD5, PDE12, PFDN6, PID1, PKIB, PLD6, PNO1, POMP, PPA1, PPIA, PPM1H, PPP2R2B, PPP3R1, PRDX1,
PRPS1, PSMA1, PSMA5, PSMC1P1, PSMC5, PTGES3L, PTGES3L-AARSD1, QPCT, RAB6B, RABEPK, RBM11, RBM3, REXO2, RFTN1, RGN, RGS4, RNASEH1, RNF115, RNF7, RP1-159M24.1, RP11-366M4.11, RP11-43F13.1, RP11-512M8.5, RPL22L1, RPS27A,
RRS1, S100A11, S100A4, SCHIP1, SCN10A, SCN5A, SEC11C, SEC61G, SELENOK, SELENOS, SEMA3E, SH3BGR, SIPA1L1, SIRT2, SLC15A4, SLC24A4, SLC46A1, SNRPF, SOSTDC1, SPARC, SRPRB, SSBP1, SYT11, TCEAL4, TCEAL7,
TERF2IP, TM2D2, TMA7, TMED10, TMEM217, TMEM74, TMSB4X, TMSB4Y, TRIM4, TRIM61, TTC1, TXNRD2, UCHL1, UFC1, UGT2B24P, VAT1L, VDAC2, VSIR, WWC1, XRCC4, YRDC, ZBED10P, ZNF229, ZNF558, ZNF829
